Organism: Homo sapiens
Source: Enrichr library LINCS L1000 Chem Pert
Set type: genes differentially expressed after treatment with a drug or compound
Resource: https://clue.io/

Up-regulated or higher (137):
PTK2B, MPC2, EPHA3, COL4A3, LGI1, PGM1, AICDA, CD209, FGL1, ALMS1, ELAC2, IDH2, GNAI3, AKR1C2, UTP25, CDH17, MISP, ZNF821, FER, SYK, EYA2, DCAF6, B9D2, PTMA, ADAR,
TMEM177, ITM2B, CCNH, CYP17A1, NOSIP, FOXG1, GTF2H2B, CAPN10, DDX23, CHMP1B, IFT74, AGL, MYO9B, SYNRG, NOTCH1, PRDM5, CCDC59, APBA1, HTR5A, ANP32A, ABCC10, CCNA1, PKP3, ADCY3, SPAG7,
ART1, CD47, NFATC3, POU5F1P4, BMAL1, MEST, BIRC2, HESX1, DYRK1B, CASC3, FAM182B, NR0B2, SNX6, GTF2H3, HSPD1, H2BC21, CYP4A11, CAPN1, GREM2, CDC20, TRIM13, INPP5D, ESYT1, ARHGAP12, HERC5,
TMED10, APRT, ALDH2, GNAI2, DNMT3L, DHRS12, CHRNG, FSCN1, BAIAP2, CEMP1, ADIPOR2, RBM6, BLOC1S1, MVB12B, PRKAR1A, EPB41L1, NXT1, ATXN7L1, GLO1, ATXN2L, ZNF287, TLCD3A, CAD, CPN2, STUB1,
ATP2B1, APBB1, APEH, CLN8, PDLIM2, KIF2C, CA14, GPER1, CHCHD7, CCL25, VIPAS39, DENR, FMO2, TWF2, CBLL1, ELOVL5, NR5A2, PRCP, BABAM2, PROS1, ETAA1, C11orf71, KAZALD1, HBS1L, NTRK2,
COL1A1, PLEKHH3, NOS3, NPRL3, HEMK1, FFAR2, DDX52, C1orf35, NR0B1, ADM, HIRA, ARG2

Down-regulated or lower (88):
- AATF (apoptosis antagonizing transcription factor)
- ABCE1 (ATP binding cassette subfamily E member 1)
- ACTR5 (actin related protein 5)
- ADCK2 (aarF domain containing kinase 2)
- AFF1 (ALF transcription elongation factor 1)
- AGGF1 (angiogenic factor with G-patch and FHA domains 1)
- AKAP13 (A-kinase anchoring protein 13)
- ALOX12 (arachidonate 12-lipoxygenase, 12S type)
- ALX4 (ALX homeobox 4)
- ANGPT2 (angiopoietin 2)
- ANKRD12 (ankyrin repeat domain 12)
- AP3S2 (adaptor related protein complex 3 subunit sigma 2)
- ARAP3 (ArfGAP with RhoGAP domain, ankyrin repeat and PH domain 3)
- ASS1 (argininosuccinate synthase 1)
- ATP5PO (ATP synthase peripheral stalk subunit OSCP)
- ATP6V1D (ATPase H+ transporting V1 subunit D)
- ATP8B2 (ATPase phospholipid transporting 8B2)
- BEX4 (brain expressed X-linked 4)
- BMP1 (bone morphogenetic protein 1)
- CALY (calcyon neuron specific vesicular protein)
- CASKIN2 (CASK interacting protein 2)
- CASQ2 (calsequestrin 2)
- CAT (catalase)
- CCNF (cyclin F)
- CD320 (CD320 molecule)
- CD81 (CD81 molecule)
- CDK16 (cyclin dependent kinase 16)
- CDYL (chromodomain Y like)
- CIB2 (calcium and integrin binding family member 2)
- CLN3 (CLN3 lysosomal/endosomal transmembrane protein, battenin)
- CNGB3 (cyclic nucleotide gated channel subunit beta 3)
- CNTN1 (contactin 1)
- COL4A3 (collagen type IV alpha 3 chain)
- CREBBP (CREB binding lysine acetyltransferase)
- CSGALNACT2 (chondroitin sulfate N-acetylgalactosaminyltransferase 2)
- CTNNA2 (catenin alpha 2)
- CXCL2 (C-X-C motif chemokine ligand 2)
- DDX6 (DEAD-box helicase 6)
- DICER1 (dicer 1, ribonuclease III)
- DNPH1 (2'-deoxynucleoside 5'-phosphate N-hydrolase 1)
- EED (embryonic ectoderm development)
- ERGIC3 (ERGIC and golgi 3)
- FKBP4 (FKBP prolyl isomerase 4)
- FLVCR2 (FLVCR choline and putative heme transporter 2)
- GABRE (gamma-aminobutyric acid type A receptor subunit epsilon)
- GAS7 (growth arrest specific 7)
- GFI1B (growth factor independent 1B transcriptional repressor)
- GGCX (gamma-glutamyl carboxylase)
- GPX7 (glutathione peroxidase 7)
- HFE (homeostatic iron regulator)
- HOOK2 (hook microtubule tethering protein 2)
- HSPH1 (heat shock protein family H (Hsp110) member 1)
- IGFBP1 (insulin like growth factor binding protein 1)
- IGFBP2 (insulin like growth factor binding protein 2)
- IGHM (immunoglobulin heavy constant mu)
- IGLV2-23 (immunoglobulin lambda variable 2-23)
- IL13RA1 (interleukin 13 receptor subunit alpha 1)
- IPO13 (importin 13)
- JMJD7 (jumonji domain containing 7)
- KRT12 (keratin 12)
- LPGAT1 (lysophosphatidylglycerol acyltransferase 1)
- LRRC15 (leucine rich repeat containing 15)
- MARS1 (methionyl-tRNA synthetase 1)
- MCTP1 (multiple C2 and transmembrane domain containing 1)
- MELK (maternal embryonic leucine zipper kinase)
- MPP3 (MAGUK p55 scaffold protein 3)
- NMT1 (N-myristoyltransferase 1)
- NOP14-AS1 (NOP14 antisense RNA 1)
- NREP (neuronal regeneration related protein)
- NRIP3 (nuclear receptor interacting protein 3)
- OLFML2B (olfactomedin like 2B)
- PDGFA (platelet derived growth factor subunit A)
- PDIA6 (protein disulfide isomerase family A member 6)
- PIGH (phosphatidylinositol glycan anchor biosynthesis class H)
- PLPP1 (phospholipid phosphatase 1)
- PLSCR2 (phospholipid scramblase 2)
- RAI14 (retinoic acid induced 14)
- RBCK1 (RANBP2-type and C3HC4-type zinc finger containing 1)
- RFPL2 (ret finger protein like 2)
- RIGI (RNA sensor RIG-I)
- RIMS2 (regulating synaptic membrane exocytosis 2)
- SLC29A1 (solute carrier family 29 member 1 (Augustine blood group))
- SMC4 (structural maintenance of chromosomes 4)
- STX4 (syntaxin 4)
- TBC1D15 (TBC1 domain family member 15)
- TIMP3 (TIMP metallopeptidase inhibitor 3)
- TMEM161A (transmembrane protein 161A)
- TMEM258 (transmembrane protein 258)

Gene list: CPC010 A549 6H-wortmannin-10.0
